Organism: Homo sapiens
Source: Harmonizome dataset Tahoe Therapeutics Tahoe 100M Perturbation Atlas
Set type: drug perturbation
Association: gene-drug perturbation associations by differential expression of gene following drug perturbation
Measurement: gene expression by RNA-seq

Increased expression (100):
- TXNRD1 (thioredoxin reductase 1)
- TFPI2 (tissue factor pathway inhibitor 2)
- HSP90AB1 (heat shock protein 90 alpha family class B member 1)
- SLC2A3 (solute carrier family 2 member 3)
- PABPC1 (poly(A) binding protein cytoplasmic 1)
- EEF2 (eukaryotic translation elongation factor 2)
- HNRNPA2B1 (heterogeneous nuclear ribonucleoprotein A2/B1)
- GRAMD1B (GRAM domain containing 1B)
- EEF1A1 (eukaryotic translation elongation factor 1 alpha 1)
- MKI67 (marker of proliferation Ki-67)
- TOP2A (DNA topoisomerase II alpha)
- CSDE1 (cold shock domain containing E1)
- KPNA4 (karyopherin subunit alpha 4)
- IGF2BP3 (insulin like growth factor 2 mRNA binding protein 3)
- MED13L (mediator complex subunit 13L)
- KDM2A (lysine demethylase 2A)
- ERRFI1 (ERBB receptor feedback inhibitor 1)
- TPM3 (tropomyosin 3)
- HNRNPU (heterogeneous nuclear ribonucleoprotein U)
- UBE2H (ubiquitin conjugating enzyme E2 H)
- XPO1 (exportin 1)
- POLR2A (RNA polymerase II subunit A)
- BNIP3L (BCL2 interacting protein 3 like)
- CRIM1 (cysteine rich transmembrane BMP regulator 1)
- SNRNP200 (small nuclear ribonucleoprotein U5 subunit 200)
- EIF4B (eukaryotic translation initiation factor 4B)
- NPM1 (nucleophosmin 1)
- SMAD3 (SMAD family member 3)
- BAZ2A (bromodomain adjacent to zinc finger domain 2A)
- ANO6 (anoctamin 6)
- ESYT2 (extended synaptotagmin 2)
- SMCHD1 (structural maintenance of chromosomes flexible hinge domain containing 1)
- MYH9 (myosin heavy chain 9)
- PCBP2 (poly(rC) binding protein 2)
- NFAT5 (nuclear factor of activated T cells 5)
- CANX (calnexin)
- RRM2 (ribonucleotide reductase regulatory subunit M2)
- SRPK2 (SRSF protein kinase 2)
- TEAD1 (TEA domain transcription factor 1)
- ANKRD36 (ankyrin repeat domain 36)
- ZCCHC7 (zinc finger CCHC-type containing 7)
- SYNE2 (spectrin repeat containing nuclear envelope protein 2)
- ATXN2 (ataxin 2)
- ZFAND3 (zinc finger AN1-type containing 3)
- KRT18 (keratin 18)
- MARCHF4 (membrane associated ring-CH-type finger 4)
- KMT2A (lysine methyltransferase 2A)
- WNK1 (WNK lysine deficient protein kinase 1)
- HERC4 (HECT and RLD domain containing E3 ubiquitin protein ligase 4)
- YWHAZ (tyrosine 3-monooxygenase/tryptophan 5-monooxygenase activation protein zeta)
- ARID2 (AT-rich interaction domain 2)
- KMT2C (lysine methyltransferase 2C)
- CSNK1A1 (casein kinase 1 alpha 1)
- YES1 (YES proto-oncogene 1, Src family tyrosine kinase)
- NCAPD2 (non-SMC condensin I complex subunit D2)
- HNRNPH3 (heterogeneous nuclear ribonucleoprotein H3)
- COPA (coat protein complex I subunit alpha)
- PPP6R3 (protein phosphatase 6 regulatory subunit 3)
- OGA (O-GlcNAcase)
- ETNK1 (ethanolamine kinase 1)
- LRPPRC (leucine rich pentatricopeptide repeat containing)
- AFF4 (ALF transcription elongation factor 4)
- COG5 (component of oligomeric golgi complex 5)
- PPME1 (protein phosphatase methylesterase 1)
- ANKRD36B (ankyrin repeat domain 36B)
- TRIO (trio Rho guanine nucleotide exchange factor)
- ARL5B (ARF like GTPase 5B)
- CTNNA1 (catenin alpha 1)
- USP9X (ubiquitin specific peptidase 9 X-linked)
- KCMF1 (potassium channel modulatory factor 1)
- HSP90B1 (heat shock protein 90 beta family member 1)
- DLGAP5 (DLG associated protein 5)
- MSH6 (mutS homolog 6)
- MCL1 (MCL1 apoptosis regulator, BCL2 family member)
- MIS18BP1 (MIS18 binding protein 1)
- JAK1 (Janus kinase 1)
- RASAL2 (RAS protein activator like 2)
- PFKP (phosphofructokinase, platelet)
- TMPO (thymopoietin)
- PCMTD2 (protein-L-isoaspartate (D-aspartate) O-methyltransferase domain containing 2)
- UBR4 (ubiquitin protein ligase E3 component n-recognin 4)
- DIAPH1 (diaphanous related formin 1)
- MAP3K14 (mitogen-activated protein kinase kinase kinase 14)
- PCNX1 (pecanex 1)
- PBX3 (PBX homeobox 3)
- CAMTA1 (calmodulin binding transcription activator 1)
- PHIP (PHIP subunit of CUL4-Ring ligase complex)
- SLMAP (sarcolemma associated protein)
- TPM2 (tropomyosin 2)
- NOTCH2 (notch receptor 2)
- ANKRD36C (ankyrin repeat domain 36C)
- NAMPT (nicotinamide phosphoribosyltransferase)
- LCORL (ligand dependent nuclear receptor corepressor like)
- CEP250 (centrosomal protein 250)
- GATAD2B (GATA zinc finger domain containing 2B)
- HIVEP2 (HIVEP zinc finger 2)
- PGK1 (phosphoglycerate kinase 1)
- UBXN7 (UBX domain protein 7)
- PIP5K1A (phosphatidylinositol-4-phosphate 5-kinase type 1 alpha)
- GIGYF2 (GRB10 interacting GYF protein 2)

Decreased expression (100):
- GAPDH (glyceraldehyde-3-phosphate dehydrogenase)
- AKAP12 (A-kinase anchoring protein 12)
- ITPR2 (inositol 1,4,5-trisphosphate receptor type 2)
- TMSB10 (thymosin beta 10)
- HSPA5 (heat shock protein family A (Hsp70) member 5)
- RPL35A (ribosomal protein L35a)
- VIM (vimentin)
- OSMR (oncostatin M receptor)
- MTHFD1L (methylenetetrahydrofolate dehydrogenase (NADP+ dependent) 1 like)
- RPL37A (ribosomal protein L37a)
- RPS8 (ribosomal protein S8)
- RPL37 (ribosomal protein L37)
- ACTG1 (actin gamma 1)
- PTMA (prothymosin alpha)
- AFF3 (ALF transcription elongation factor 3)
- EGR1 (early growth response 1)
- RPL26 (ribosomal protein L26)
- YWHAB (tyrosine 3-monooxygenase/tryptophan 5-monooxygenase activation protein beta)
- GNAS (GNAS complex locus)
- HLA-B (major histocompatibility complex, class I, B)
- HSP90AA1 (heat shock protein 90 alpha family class A member 1)
- RPL38 (ribosomal protein L38)
- HMGA2 (high mobility group AT-hook 2)
- TANC2 (tetratricopeptide repeat, ankyrin repeat and coiled-coil containing 2)
- RPS12 (ribosomal protein S12)
- TPM4 (tropomyosin 4)
- IER3 (immediate early response 3)
- RPS3 (ribosomal protein S3)
- IFI6 (interferon alpha inducible protein 6)
- RPS6 (ribosomal protein S6)
- RPLP1 (ribosomal protein lateral stalk subunit P1)
- MORF4L2 (mortality factor 4 like 2)
- LOC102724023 (glutamine amidotransferase class 1 domain containing 3B)
- EIF5B (eukaryotic translation initiation factor 5B)
- FBXO11 (F-box protein 11)
- TPT1 (tumor protein, translationally-controlled 1)
- RACK1 (receptor for activated C kinase 1)
- IGF2 (insulin like growth factor 2)
- FTL (ferritin light chain)
- RIMS2 (regulating synaptic membrane exocytosis 2)
- THSD4 (thrombospondin type 1 domain containing 4)
- RPL5 (ribosomal protein L5)
- MARCKS (myristoylated alanine rich protein kinase C substrate)
- PHLDB2 (pleckstrin homology like domain family B member 2)
- RPL34 (ribosomal protein L34)
- DFFA (DNA fragmentation factor subunit alpha)
- EIF4G3 (eukaryotic translation initiation factor 4 gamma 3)
- WSB1 (WD repeat and SOCS box containing 1)
- PARP14 (poly(ADP-ribose) polymerase family member 14)
- RPLP2 (ribosomal protein lateral stalk subunit P2)
- NCOA7 (nuclear receptor coactivator 7)
- RPL9 (ribosomal protein L9)
- RPS24 (ribosomal protein S24)
- RPL31 (ribosomal protein L31)
- NHS (NHS actin remodeling regulator)
- S100A11 (S100 calcium binding protein A11)
- S100A10 (S100 calcium binding protein A10)
- RYR3 (ryanodine receptor 3)
- ATP11A (ATPase phospholipid transporting 11A)
- POTEF (POTE ankyrin domain family member F)
- MDGA2 (MAM domain containing glycosylphosphatidylinositol anchor 2)
- RPS17 (ribosomal protein S17)
- BDP1 (BDP1 general transcription factor IIIB subunit)
- RPS20 (ribosomal protein S20)
- CAVIN1 (caveolae associated protein 1)
- RPL23 (ribosomal protein L23)
- FTH1 (ferritin heavy chain 1)
- ATRX (ATRX chromatin remodeler)
- TRA2A (transformer 2 alpha homolog)
- HELZ2 (helicase with zinc finger 2)
- RPS27A (ribosomal protein S27a)
- RPS23 (ribosomal protein S23)
- RPL36A (ribosomal protein L36a)
- CALM1 (calmodulin 1)
- SCD (stearoyl-CoA desaturase)
- SLC25A36 (solute carrier family 25 member 36)
- RPS27 (ribosomal protein S27)
- SEC61G (SEC61 translocon subunit gamma)
- RPS10 (ribosomal protein S10)
- SEPTIN7 (septin 7)
- RPL32 (ribosomal protein L32)
- UBE2E2 (ubiquitin conjugating enzyme E2 E2)
- RPL27 (ribosomal protein L27)
- MT2A (metallothionein 2A)
- PA2G4 (proliferation-associated 2G4)
- RPS25 (ribosomal protein S25)
- GBE1 (1,4-alpha-glucan branching enzyme 1)
- RPL30 (ribosomal protein L30)
- SHANK2 (SH3 and multiple ankyrin repeat domains 2)
- DOCK5 (dedicator of cytokinesis 5)
- SUMF1 (sulfatase modifying factor 1)
- ATG7 (autophagy related 7)
- POGZ (pogo transposable element derived with ZNF domain)
- RPL19 (ribosomal protein L19)
- SENP6 (SUMO specific peptidase 6)
- EIF3J (eukaryotic translation initiation factor 3 subunit J)
- WNT2B (Wnt family member 2B)
- CLDN1 (claudin 1)
- RNF213 (ring finger protein 213)
- RPL35 (ribosomal protein L35)

Gene set: Pioglitazone_NCI-H23
Pioglitazone perturbation in NCI-H23 cell line (Tahoe Therapeutics)
